Organism: Homo sapiens
Source: Enrichr library LINCS L1000 Chem Pert
Set type: genes differentially expressed after treatment with a drug or compound
Resource: https://clue.io/

Up-regulated or higher (105):
- AASS (aminoadipate-semialdehyde synthase)
- ADCY2 (adenylate cyclase 2)
- ADH5 (alcohol dehydrogenase 5 (class III), chi polypeptide)
- AKR1B1 (aldo-keto reductase family 1 member B)
- ALDOB (aldolase, fructose-bisphosphate B)
- AMDHD2 (amidohydrolase domain containing 2)
- AMT (aminomethyltransferase)
- AMZ2 (archaelysin family metallopeptidase 2)
- ANK1 (ankyrin 1)
- ANKRD10 (ankyrin repeat domain 10)
- AP2S1 (adaptor related protein complex 2 subunit sigma 1)
- APBB2 (amyloid beta precursor protein binding family B member 2)
- APOE (apolipoprotein E)
- ARHGAP25 (Rho GTPase activating protein 25)
- ARID5B (AT-rich interaction domain 5B)
- ASRGL1 (asparaginase and isoaspartyl peptidase 1)
- ATP1A1 (ATPase Na+/K+ transporting subunit alpha 1)
- ATXN10 (ataxin 10)
- BBX (BBX high mobility group box domain containing)
- BSPRY (B-box and SPRY domain containing)
- C11orf71 (chromosome 11 open reading frame 71)
- C6orf62 (chromosome 6 open reading frame 62)
- CARMIL1 (capping protein regulator and myosin 1 linker 1)
- CASKIN2 (CASK interacting protein 2)
- CCDC59 (coiled-coil domain containing 59)
- CCL25 (C-C motif chemokine ligand 25)
- CCR9 (C-C motif chemokine receptor 9)
- CD81 (CD81 molecule)
- CDHR1 (cadherin related family member 1)
- CDK5 (cyclin dependent kinase 5)
- CDK5R1 (cyclin dependent kinase 5 regulatory subunit 1)
- CENPC (centromere protein C)
- CENPI (centromere protein I)
- CENPS (centromere protein S)
- CEP83 (centrosomal protein 83)
- CEP85 (centrosomal protein 85)
- CEP97 (centrosomal protein 97)
- CLDN7 (claudin 7)
- CLN3 (CLN3 lysosomal/endosomal transmembrane protein, battenin)
- COG7 (component of oligomeric golgi complex 7)
- COL1A1 (collagen type I alpha 1 chain)
- COPS7A (COP9 signalosome subunit 7A)
- CYP3A7 (cytochrome P450 family 3 subfamily A member 7)
- DBH (dopamine beta-hydroxylase)
- DHRS7 (dehydrogenase/reductase 7)
- DICER1 (dicer 1, ribonuclease III)
- DKK3 (dickkopf Wnt signaling pathway inhibitor 3)
- DMAC2 (distal membrane arm assembly component 2)
- DTL (denticleless E3 ubiquitin protein ligase adapter)
- EMC7 (ER membrane protein complex subunit 7)
- EML3 (EMAP like 3)
- EP300 (EP300 lysine acetyltransferase)
- EPOR (erythropoietin receptor)
- ERGIC3 (ERGIC and golgi 3)
- ERLIN1 (ER lipid raft associated 1)
- FAH (fumarylacetoacetate hydrolase)
- FAM149B1 (family with sequence similarity 149 member B1)
- FNBP1 (formin binding protein 1)
- FOXC2 (forkhead box C2)
- GAPDH (glyceraldehyde-3-phosphate dehydrogenase)
- GMCL1 (germ cell-less 1, spermatogenesis associated)
- GOLGB1 (golgin B1)
- GYS1 (glycogen synthase 1)
- HEBP1 (heme binding protein 1)
- HERC6 (HECT and RLD domain containing E3 ubiquitin protein ligase family member 6)
- HLTF (helicase like transcription factor)
- HNF4G (hepatocyte nuclear factor 4 gamma)
- HOMER2 (homer scaffold protein 2)
- HSP90B1 (heat shock protein 90 beta family member 1)
- HSPH1 (heat shock protein family H (Hsp110) member 1)
- IGHM (immunoglobulin heavy constant mu)
- KCNK1 (potassium two pore domain channel subfamily K member 1)
- LOXL1 (lysyl oxidase like 1)
- MAIP1 (matrix AAA peptidase interacting protein 1)
- MBOAT7 (membrane bound acylglycerophosphatidylinositol O-acyltransferase MBOAT7)
- MELK (maternal embryonic leucine zipper kinase)
- MPIG6B (megakaryocyte and platelet inhibitory receptor G6b)
- MTHFD2 (methylenetetrahydrofolate dehydrogenase (NADP+ dependent) 2, methenyltetrahydrofolate cyclohydrolase)
- NOP16 (NOP16 nucleolar protein)
- NOS3 (nitric oxide synthase 3)
- NREP (neuronal regeneration related protein)
- PHGDH (phosphoglycerate dehydrogenase)
- PHKB (phosphorylase kinase regulatory subunit beta)
- PPWD1 (peptidylprolyl isomerase domain and WD repeat containing 1)
- PRCP (prolylcarboxypeptidase)
- PTK2B (protein tyrosine kinase 2 beta)
- REG1CP (regenerating family member 1 gamma, pseudogene)
- RITA1 (RBPJ interacting and tubulin associated 1)
- SH3BP5 (SH3 domain binding protein 5)
- SLC27A3 (solute carrier family 27 member 3)
- SMNDC1 (survival motor neuron domain containing 1)
- STIMATE (STIM activating enhancer)
- STK25 (serine/threonine kinase 25)
- SYNGR3 (synaptogyrin 3)
- TCERG1 (transcription elongation regulator 1)
- TFPI (tissue factor pathway inhibitor)
- TMEM258 (transmembrane protein 258)
- TMEM97 (transmembrane protein 97)
- TSKU (tsukushi, small leucine rich proteoglycan)
- UBE2C (ubiquitin conjugating enzyme E2 C)
- UBE3B (ubiquitin protein ligase E3B)
- UBQLN2 (ubiquilin 2)
- VWA7 (von Willebrand factor A domain containing 7)
- XBP1 (X-box binding protein 1)
- ZNF586 (zinc finger protein 586)

Down-regulated or lower (73):
KCNA3, NQO2, CCNC, DUSP7, DYNC1LI2, DPF2, COX7C, TMEM230, NR4A3, HTR3A, KAZN, DAXX, SYNRG, LEPR, PGAM1, ACTL7A, CPA2, EYA2, DNAJA2, APMAP, PLPBP, CD163, ITCH, IGF2BP2, BMP7,
COPB2, RPL18, ADAMTS7, GJB3, IMPG1, LBP, LHCGR, L1CAM, JCHAIN, AFF1, CLEC1B, CALU, ARID3B, CAST, DDR2, CRYZ, TBC1D1, WSB2, ANK1, INTS9, GNAI3, CTTN, DNM1L, EBP, NCR1,
TXNRD1, LAMP2, HBS1L, ALDOA, ZNF407, BNIP3, HUS1, TANC2, CDC14B, HLA-DRA, IDUA, HDGFL3, EDA2R, INO80B, RABEPK, TLE6, ADAP1, GAL, CD63, APRT, ALOX5AP, TGFBR2, RNF19A

Gene list: CPC006 RMUGS 6H-mln2238-10.0
